Stretch-Enhancers Delineate Disease-Associated Nodes GSE60482 1
Homo sapiens, Enrichr library RNAseq Automatic GEO Signatures Human

Study: GSE60482
Set type: genes differentially expressed between conditions of a GEO RNA-seq study

Up-regulated or higher (250):
ABCE1, ACAT1, ACSL3, ADAM19, ADAM9, AK6, ALG5, ALOX5AP, ANXA2, ASPHD2, AUH, BABAM2, BCL9, BLTP3B, BLZF1, BOLA3, BRIX1, C11orf24, CAB39, CALU, CASP10, CASP3, CBFB, CBS, CCDC59,
CD68, CDK6, CHAC1, CHMP5, CHST11, CHSY1, CISD1, CKLF, CMC1, CMC2, CMPK2, CMSS1, CPPED1, CRY1, CST7, CTNNA1, CYCS, CYP2J2, CYTIP, DBN1, DLG3, DNAJC12, DNAJC25-GNG10, DPM1, DSTN,
DUSP14, DUSP6, EAF2, EBP, EEF1E1, EGFL6, EIF1AY, EIF4G3, EIF5B, ELOC, EMC7, ENDOD1, EPDR1, ERI1, FADS1, FAM89A, FBXO6, FOSL2, FRMD4B, GALNT18, GALNT3, GAR1, GCA, GCLM, GFPT1,
GLO1, GLUL, GNA15, GNG10, GNL2, GNPTAB, GPN3, GZMB, HBEGF, HDC, HERC5, HMGCS1, HPGD, HPRT1, HRH2, HSD17B12, HSD3B7, HSP90AA1, HSP90AB1, HSPD1, HSPE1, IDH3A, IDI1, IFIT1, IFIT3,
IKBIP, IL15RA, IL1RAP, IL2RA, INSIG1, INTS10, IRF4, ISYNA1, ITGAM, ITPRID2, IVNS1ABP, JAK2, KCNK1, KCTD12, KDSR, KIAA0040, KIF1B, LAG3, LAP3, LDLR, LMAN1, LRFN4, LRRC3, LTA4H, LYAR,
LZTS1, MAGOHB, MAP1A, MAP7D3, MAPK6, MAST2, MATK, MCTP2, ME2, METRNL, MGST2, MPZL1, MRPL3, MRPL33, MSMO1, MX1, MYC, MZB1, NAA15, NAA20, NANP, NAPSA, NARS2, NCEH1, NDFIP2,
NDUFAF2, NFIL3, NIBAN2, NKG7, NLN, NPM3, NTAQ1, NUDCD1, NUP58, OAS1, OSBP2, OSBPL3, OSTF1, PA2G4, PALLD, PDCD5, PDIA5, PDP2, PFDN2, PGAP1, PGRMC1, PLAU, PLEKHA8, PMAIP1, POC1B,
PPA1, PPA2, PPAT, PPID, PRKCE, PRKX, PRNP, PROB1, PSMD12, PTGES3, RAB11FIP1, RAB11FIP5, RAB1A, RAPGEF2, RBKS, RBM17, RCAN2, REXO2, RFK, RHEBL1, RP11-665C16.9, RP11-73M18.2, RP11-903H12.5, RPF2, RRAS2,
SCD, SEC61G, SETD3, SIGLEC17P, SLAMF1, SLC16A1, SLC19A2, SLC25A32, SLC31A1, SLC37A3, SLC39A8, SLF1, SMOX, SNRPA1, SNRPG, SNX10, SPAG1, SPATA24, SPIRE1, SPRED2, SSB, SSX2IP, STARD3NL, STAU2, STRIP2,
STT3B, STX3, SVIL, TBCA, TM6SF1, TMA16, TMED2, TMEM70, TMEM97, TNFSF10, TPD52, TREML2, TRIM25, TRPM2, TUBB6, TXN, UAP1, UBE2V2, UCHL5, UCK2, VANGL1, VIM, YBX3, ZBED2, ZBTB32

Down-regulated or lower (250):
ABAT ABTB1 AC241585.1 AC245100.1 AD000671.6 ADA2 ADAMTS10 ADAMTS13 ADARB2 ADGRE4P ADGRG6 ADHFE1 AFF3 ALPK2 AMIGO1 APBA2 ARMH1 ARRDC2 ATM ATXN1 BACH2 BCAS3 BCL2L11 BIRC2 BIRC3
BMF BTN3A3 C12orf42 C1orf162 C1QTNF6 C2CD2 CABLES1 CALCOCO1 CAMK4 CAPS CARF CASS4 CBLB CBX7 CCDC57 CCR8 CD101 CD27 CD6 CD96 CDC14B CDH23 CDH24 CH17-472G23.4 CHD3
CHRNA6 CICP14 COA1 COL6A2 COL9A2 CPM CRTC1 CTSF CYP1B1 CYS1 DDX17 DGKI DHRS3 DMRTC1B DNAH1 DNASE1 DPEP2 DSC1 DYRK1B ECHDC2 ELAPOR1 EPHX2 ERCC6 ERMAP ERV3-1
ESPN ESR1 FAM13B FBXW4 FCGBP FGD3 FGFBP2 FLVCR2 FMNL3 FXYD2 FYN GNG4 GOLGA8K GPR155 GPR55 GPT GTSF1L GVINP1 HGSNAT HNRNPA1P21 IFNAR2 IFT80 IGFLR1 IL16 ING4
INTS6L IPCEF1 ITM2B ITM2C ITPKB KLF12 KLHL42 KLRG1 KMT5B KRT73 LAX1 LBH LDLRAD4 LMCD1 LRRC8D LYST MAN1C1 MARCHF3 MAST3 MAT2B MEF2D MEST MGAT5B MIMS2 MLYCD
MTSS1 MXD4 N4BP2L1 NAGK NATD1 NAV2 NBPF11 NBPF12 NBPF19 NBR1 NEBL NEK8 NELL2 NEURL1B NKD1 NLRC5 NR3C1 NR5A2 NUMA1 OGT OLFM2 OXNAD1 PAG1 PAN2 PASK
PATL2 PCED1B PDCD6IPP2 PDE3B PDE4DIP PDE7B PFKFB3 PGM2L1 PHC1 PIK3IP1 PINK1 PLCH2 PLEKHM1P1 PNPLA7 PNRC1 POGLUT1 POLD4 PPP1R3E PTGIR PTPN3 RAB40B RABGAP1L RASGRF2 RBL2 RBM5
RGS10 RIMKLB RIN3 RNASEL RNF216 RNF43 RNPC3 RP1-283E3.4 RP11-327P2.7 RP11-553L6.3 RP11-632K20.7 RPS4XP16 RSRP1 RXRB SCARF2 SCLY SCML4 SDK1 SESN3 SHF SLC24A1 SLC35D2 SLC7A6 SMIM10L2A SORL1
SPINK2 SPOCK2 SPON1 ST8SIA1 SUOX SUSD4 SYNE1 TAF1 TAGAP TASL TCEANC TCF7 TCTA TENM1 TET3 TLE3 TLR5 TMEM108 TMEM123 TMEM229B TNFRSF18 TNFSF8 TNRC6C TRAF1 TRANK1
TRIB1 TSC22D1 TSC22D3 TSPAN14 TSPAN2 TTC39C TTN VNN2 WHAMMP2 WHAMMP3 YPEL3 ZBED5 ZBTB18 ZC3H12D ZCCHC14 ZFP36L1 ZMAT1 ZNF224 ZNF226 ZNF596 ZNF606 ZNF671 ZNF763 ZNF827 ZNF831
